Organism: Homo sapiens
Source: Harmonizome dataset Tahoe Therapeutics Tahoe 100M Perturbation Atlas
Set type: drug perturbation
Association: gene-drug perturbation associations by differential expression of gene following drug perturbation
Measurement: gene expression by RNA-seq

Increased expression (100):
- DDX1 (DEAD-box helicase 1)
- LPIN1 (lipin 1)
- FAM13A (family with sequence similarity 13 member A)
- HELZ (helicase with zinc finger)
- NAMPT (nicotinamide phosphoribosyltransferase)
- HSP90AB1 (heat shock protein 90 alpha family class B member 1)
- CD36 (CD36 molecule (CD36 blood group))
- HSPA5 (heat shock protein family A (Hsp70) member 5)
- UBR5 (ubiquitin protein ligase E3 component n-recognin 5)
- FNDC3B (fibronectin type III domain containing 3B)
- GBE1 (1,4-alpha-glucan branching enzyme 1)
- DST (dystonin)
- KDM3A (lysine demethylase 3A)
- NRG1 (neuregulin 1)
- NPEPPS (aminopeptidase puromycin sensitive)
- MEF2A (myocyte enhancer factor 2A)
- ZNF292 (zinc finger protein 292)
- WDR45B (WD repeat domain 45B)
- AKT3 (AKT serine/threonine kinase 3)
- MARCHF6 (membrane associated ring-CH-type finger 6)
- SPTBN1 (spectrin beta, non-erythrocytic 1)
- MATR3 (matrin 3)
- TOP2A (DNA topoisomerase II alpha)
- KMT2C (lysine methyltransferase 2C)
- ADGRG6 (adhesion G protein-coupled receptor G6)
- SPAG9 (sperm associated antigen 9)
- NEK7 (NIMA related kinase 7)
- OGA (O-GlcNAcase)
- HIF1A (hypoxia inducible factor 1 subunit alpha)
- WAC (WW domain containing adaptor with coiled-coil)
- HMGB2 (high mobility group box 2)
- REV3L (REV3 like, DNA directed polymerase zeta catalytic subunit)
- ACSL3 (acyl-CoA synthetase long chain family member 3)
- CASC3 (CASC3 exon junction complex subunit)
- NIPBL (NIPBL cohesin loading factor)
- TBL1XR1 (TBL1X/Y related 1)
- RBPJ (recombination signal binding protein for immunoglobulin kappa J region)
- SSBP2 (single stranded DNA binding protein 2)
- HSP90AA1 (heat shock protein 90 alpha family class A member 1)
- SOS1 (SOS Ras/Rac guanine nucleotide exchange factor 1)
- BIRC6 (baculoviral IAP repeat containing 6)
- HNRNPA2B1 (heterogeneous nuclear ribonucleoprotein A2/B1)
- PIP5K1A (phosphatidylinositol-4-phosphate 5-kinase type 1 alpha)
- EIF3A (eukaryotic translation initiation factor 3 subunit A)
- GNA13 (G protein subunit alpha 13)
- CKAP5 (cytoskeleton associated protein 5)
- DENND4C (DENN domain containing 4C)
- IGF2BP2 (insulin like growth factor 2 mRNA binding protein 2)
- RAD21 (RAD21 cohesin complex component)
- HSPA8 (heat shock protein family A (Hsp70) member 8)
- EIF4B (eukaryotic translation initiation factor 4B)
- PJA2 (praja ring finger ubiquitin ligase 2)
- PRKDC (protein kinase, DNA-activated, catalytic subunit)
- TM9SF3 (transmembrane 9 superfamily member 3)
- DTNA (dystrobrevin alpha)
- CD46 (CD46 molecule)
- AUH (AU RNA binding methylglutaconyl-CoA hydratase)
- DHX9 (DExH-box helicase 9)
- DYRK1A (dual specificity tyrosine phosphorylation regulated kinase 1A)
- OXSR1 (oxidative stress responsive kinase 1)
- SLMAP (sarcolemma associated protein)
- SREBF2 (sterol regulatory element binding transcription factor 2)
- UBE2O (ubiquitin conjugating enzyme E2 O)
- TAF1D (TATA-box binding protein associated factor, RNA polymerase I subunit D)
- KDM4C (lysine demethylase 4C)
- ZFAND3 (zinc finger AN1-type containing 3)
- AP3B1 (adaptor related protein complex 3 subunit beta 1)
- SKIC3 (SKI3 subunit of superkiller complex)
- SEC63 (SEC63 protein translocation regulator)
- COPA (coat protein complex I subunit alpha)
- PPP3R1 (protein phosphatase 3 regulatory subunit B, alpha)
- AUTS2 (activator of transcription and developmental regulator AUTS2)
- SBF2 (SET binding factor 2)
- AFDN (afadin, adherens junction formation factor)
- PTK2 (protein tyrosine kinase 2)
- SETD5 (SET domain containing 5)
- EPS8 (EGFR pathway substrate 8, signaling adaptor)
- CHD1 (chromodomain helicase DNA binding protein 1)
- FEM1C (fem-1 homolog C)
- DSCAM (DS cell adhesion molecule)
- SLITRK6 (SLIT and NTRK like family member 6)
- FBXL20 (F-box and leucine rich repeat protein 20)
- FCHSD2 (FCH and double SH3 domains 2)
- KDM6A (lysine demethylase 6A)
- PPP2R5E (protein phosphatase 2 regulatory subunit B'epsilon)
- AHR (aryl hydrocarbon receptor)
- EGLN1 (egl-9 family hypoxia inducible factor 1)
- HUWE1 (HECT, UBA and WWE domain containing E3 ubiquitin protein ligase 1)
- TOP1 (DNA topoisomerase I)
- COL3A1 (collagen type III alpha 1 chain)
- NUP58 (nucleoporin 58)
- TSC22D2 (TSC22 domain family member 2)
- POU2F1 (POU class 2 homeobox 1)
- ZEB1 (zinc finger E-box binding homeobox 1)
- UBA6 (ubiquitin like modifier activating enzyme 6)
- HNRNPM (heterogeneous nuclear ribonucleoprotein M)
- ARHGAP5 (Rho GTPase activating protein 5)
- HNRNPU (heterogeneous nuclear ribonucleoprotein U)
- YWHAG (tyrosine 3-monooxygenase/tryptophan 5-monooxygenase activation protein gamma)
- MSMO1 (methylsterol monooxygenase 1)

Decreased expression (100):
IGF2 GAPDH RPS6 TMSB10 RPL35A RPLP1 FMN1 VCL RPL19 RPL23 NALF1 LINGO2 PTMA PTPRD BPTF SYT1 TOMM20 DPH6 RPS3 FTL LRFN5 RPS24 NFAT5 RPL36 TPT1
B2M RPS14 BMPR2 RPS29 TPST1 PACS1 COL1A1 NDRG1 EXT1 RPS8 CALD1 SLC25A37 RPS12 GPC5 RPL31 RPL37A RSF1 EGR1 RPS27 BICD1 THSD4 RPS16 IGFBP3 SERPINE1 RPL34
RPL18 SIK2 RPL26 SLC38A2 RPL9 RAB7A RPS11 RBMS3 ZBTB20 PLAT RPTOR RPLP2 MARCKS GLCCI1 TMTC2 RPS21 GNAS FNBP1 CACNA2D1 DCAF7 CSNK1A1 PTPRK FHIT NPAS2 ATRX
PABPC1 IFI16 TIMP2 SLIT2 HLA-A BCAS3 RPL11 SEC31A ATRNL1 SLC6A6 ADAMTS1 UNC5C ADGRB3 RNASEH2A RPS27A N4BP2L2 CBX3 PDE3A SLC2A3 ST6GALNAC3 PDE10A RPL13A ENO2 VIM PNISR

Gene list: Rosiglitazone_CHP-212
Rosiglitazone perturbation in CHP-212 cell line (Tahoe Therapeutics)
